# Comparison Level Different Tissues GSE81842 1

Organism: Mus musculus
Source: Enrichr library RNAseq Automatic GEO Signatures Mouse
Set type: genes differentially expressed between conditions of a GEO RNA-seq study

Up-regulated or higher (250):
Fam237b, Clca3a1, Cd200r4, C5ar2, Qsox1, Sh3rf2, Abi3bp, Gna14, Cttnbp2, Irag1, Kalrn, Narf, Mchr1, Slc14a1, Gstm5, Serpina3f, Semg1, Gfi1b, Gzmb, Abcg4, Xlr4a, Snap23, Hemgn, Ccl9, Serpina3i,
Cd9, Taf9b, F2rl2, Kel, Cda, Pgm1, Pafah2, Gp1ba, Itih5, Cyp11a1, Tmem14a, Prkar2b, Myo10, Hpgds, Ddx4, Glb1, Gstt1, Cela1, Muc3a, Zmat3, Gata1, Ca13, Slc6a13, Ptpn7, Sectm1a,
Oxr1, Plscr1, Clstn3, Arl4a, Slpi, Trgc1, Lgals7, Ecm1, Mt2, Cd59a, Il2ra, Cish, Ehd3, Enah, Magee2, Fut8, Rab37, Cracd, Echdc1, Rexo2, Ca1, Tspan8, Nucb1, Radx, Tal1,
Smarca1, Ptgr3, Rec8, Vps13c, Ccdc180, Smpd1, Serpinb6a, Socs2, Tspo2, Cd81, Ptprg, Pex11a, Vamp5, Sir2l1, Gid8, Zfp760, Plxdc2, Slc11a2, Alox5, Clec4e, Slc17a4, Trav18, P2rx1, Pcyt1b, Arhgap6,
Ptgir, Marveld2, Col18a1, Akr1c18, Podxl, Pklr, Rffl, Tmod1, Slc18a2, Nt5e, Slc41a3, Hdc, Tnfsf4, Hgfac, Pkd1l3, Mllt3, Ngly1, Tom1l1, Ahi1, Psrc1, Fbxo9, Clint1, Csgalnact1, N4bp2, Hao1,
C3ar1, Vmn2r26, Dnaaf11, Fer, Slamf1, Timp3, Tbxas1, Rasl11a, Ndrg3, Nlrp6, Abcb1a, Pgm2l1, Muc13, Pf4, Prxl2a, Trim24, F2r, Ak1, Cpt1c, Tec, Pcx, Lss, Rhag, Nt5c3, Vat1l,
Sack1g, Nepn, Tuba8, Rab38, Ccdc91, Gpr34, Mctp1, Wdr35, Gm31520, Tfr2, D630039A03Rik, Hspa4l, Hnf4a, Ca2, Adgra3, Dok2, Mfsd2b, Zfp809, Lgals9, Mindy1, Stk39, Pitrm1, Armcx1, Lpin2, Kcnk5,
Gm12918, Klhl4, Gmpr, Lim2, C7, Myh10, Crisp1, Pheta2, Akr1c12, Siglecf, Blvrb, Adgre1, Cma1, Serpina3g, Chil5, Nedd4, Stxbp6, St7, Zfp983, Xlr4b, Trim9, Spns2, Trim38, Gsn, Mecom,
Pbx3, Ephx2, Klhl22, St3gal2, Epcip, Clec10a, Isg20, Add2, Tmem40, Pld3, Lrrfip2, Lypd6b, Atp1b2, Ndrg2, Pmm1, Lilrb4a, Eya1, G430049J08Rik, Dtnbp1, Ttc39a, Vwf, Stard4, Trgc4, Nqo1, Slc24a5,
Ston2, Nupr1, Esco2, Hpn, Rerg, Sord, Tspan32, Emilin2, Qrfprl, Ctsd, Pttg1ip, Aspa, Aqp9, Ect2l, Mab21l2, Yod1, Cd55, Col5a1, Prok1, Gpsm2, Zfp948, Neb, Rnf128, Clstn1, Ces2g

Down-regulated or lower (250):
9030619P08Rik Abcd1 Ccr9 Adgrl4 Afap1l1 App Arhgap22 Arhgef10 Arhgef28 Arhgef6 Arid5a Asah1 Atf6 B4galt5 BC035044 Bex6 Btla C1rl Cacnb3 Camkv Card9 Ccl24 Ccr2 Cd209a Cd27
Cd300a Cd300c Cd34 Cd3g Cd4 Cd5 Cd52 Cd6 Cd7 Cd74 Cd82 Cd86 Cd93 Cd96 Cdyl2 Cep85 Cfh Cfp Chdh Chil3 Clec5a Clec7a Cnnm4 Coch Coro7
Cox6a2 Coxfa4l3 Cpq Crispld1 Csf3r Ctnnd2 Ctse Ctsh Ctsl Cxcr4 Cyb561a3 Cysltr1 Cyth4 Dab2 Dhrs3 Dmkn Dntt Dpp4 Dpysl2 Ednrb Emb Enpp2 Hlf F10 F13a1
Fbxw4 Fcgr1 Fcgr2b Ffar2 Fgd2 Flt3 Galnt2 Gatm Gbp3 Gcnt2 Ggt5 Gm2a Gnaq Gng2 Gpr160 Gpr171 Gpr183 Gpr35 Gpr68 Gria3 Gvin3 H2-Aa H2-DMa H2-DMb1 H2-Eb1
Hfe I830077J02Rik Ifi203 Ifi205 Ifi209 Ifi211 Ifi30 Ifnar2 Ifng Igha Ighm Ighv11-2 Ighv3-6 Igkv14-111 Igkv14-126 Igkv19-93 Igkv9-124 Iglv2 Il12a Il16 Il1rl2 Il21r Il2rb Il4ra Ipcef1
Irf8 Jchain Kcnip3 Kctd12 Klf4 Klrd1 Klrk1 Kmo Krt18 Kynu Ldhb Lgmn Limd2 Lsp1 Ly6d Ly86 Ly9 Macroh2a1 Map3k1 Map3k3 Mgat4a Mgl2 Milr1 Mmp11 Mn1
Mndal Mgat1 Mpeg1 Ms4a4c Ms4a6b Ms4a6c Ms4a6d Psap Ncs1 Notch1 Parp8 Pde4b Pfkfb4 Pak1 Pld4 Plekha1 Plin3 Plppr3 Ppm1k Ppp1r9a Pstpip1 Pxylp1 Pycard Rab7b Ramp1
Rasa4 Rassf2 Rbm47 Rere Rgs1 Rhobtb3 Rnd3 Robo4 Rtl5 S100a4 S1pr3 Scimp Scpep1 Sdc4 Sell Selplg Septin3 Serpinf1 Serping1 Sgk3 Sh2d2a Sh2d5 Sh3pxd2b Siglech Slamf7
Slamf8 Slc12a9 Slc16a14 Slc16a2 Slc29a3 Slc2a10 Slc4a11 Slc4a8 Slc7a3 Slc8b1 Smad1 Snx10 Snx18 Sox4 Speer1g Speer1i Sprr2a2 Sting1 Stk26 Syngr2 Tagap Tet1 Tfec Tfpi2 Tgfbi
Thsd1 Ticam2 Tifab Tigit Tlr11 Tmem229b Tmem50b Tmsb10 Tnfaip1 Tnfrsf1a Tnfrsf4 Trac Trim30a Trim30d Tspan2 Tspo Ttyh2 Ugt1a7c Unc93b1 Upk1b Vldlr Wdfy1 Xkrx Zfp521 Zfp819

Study: GSE81842
